# BRD-K19687926_lapatinib_MCF10A_3_h_1.11_um

Organism: Homo sapiens
Source: Harmonizome dataset LINCS L1000 CMAP Signatures of Differentially Expressed Genes for Small Molecules
Set type: small molecule perturbation
Association: gene-small molecule associations by differential expression of gene following small molecule perturbation
Measurement: gene expression by L1000 assay

Increased expression (38):
FCGBP, PODXL, NFKBIB, TNFSF10, CPA3, C3, NMU, CLU, SELENOP, VAV3, A2M, RGS1, H2BC5, TSC22D3, ID2, CFH, NUPR1, TXNIP, CFB, SERPINA3, RCAN2, CYP4B1, AKR1B10, IDO1, ALDH1A1,
TNS3, 1060P11.3, CP, DEPP1, PVALB, GPX3, H2AC6, TDO2, FGFR3, PLEKHF2, BCHE, GPM6B, GJA1

Decreased expression (69):
LIF, ITGA2, ALDH1A3, NTRK2, DKK3, PLAUR, HAS2, HBEGF, SPRY2, FOSL1, PHLDA1, CDCP1, ZFP36L2, DKK1, CD55, EREG, NELL2, HEPH, MCL1, TFPI2, TM4SF1, LRP4, GOLGA8A, AMIGO2, CA12,
F2RL1, EGR3, NRIP1, FERMT1, FEZ1, PNMA2, TLR4, SLC39A8, BHLHE40, PMEPA1, MAFF, PSD3, BMP2, PHLDA2, TRIB3, RNF128, ITFG1, HMGA2, STX1A, FAR2, G0S2, LAMB3, INHBA, SATB2, DUSP6,
EPHA2, IER3, TGFA, PLAU, GPRC5A, ITGA6, DUSP5, SPOCK1, CEACAM6, EMP1, CCND1, AREG, CXCL8, ARHGEF2, IL1B, MYC, ADORA2B, THBS1, TFF1
